Genomics Non-Nf2 Meningioma Development GSE156211 3
Homo sapiens, Enrichr library RNAseq Automatic GEO Signatures Human

Study: GSE156211
Set type: genes differentially expressed between conditions of a GEO RNA-seq study

Up-regulated or higher (250):
RP11-514P8.7, RP11-96C23.11, RP11-307P22.1, TRAPPC3L, TREH, LDB2, DLX3, LILRA3, TMX2P1, FBXO2, SVIL2P, SCUBE2, COL21A1, PKD1P5, RP11-468E2.2, FBP1, WDFY2, CICP16, DOK6, SHE, DMRTA1, RP11-2I17.1, KLK14, KLK13, NTSR1,
BMS1P8, CFAP57, ISY1-RAB43, CLUL1, RP5-1000K24.2, TPI1P2, SNCAIP, AC006486.9, HSPA12B, MGRN1, TSSK4, ALG10, RNF103-CHMP3, TNS4, RP5-1022E24.6, RP11-834C11.7, IFIT2, PSPHP1, SLC30A3, DASS-161H22.6, ATP1A4, AB019441.29, RP11-577H5.1, ZC3HAV1, TMCC1,
RP11-371E8.4, LCN2, MORN1, SOX5, AKR7L, ADRA1B, AMIGO3, UTY, CMKLR1, SDHAP2, PAK6, FSBP, GSTM1, KRT13, SAYSD1, NSFP1, RP11-435I10.4, WI2-1896O14.1, CPLX1, TRIM60P14, RP11-57K17.1, VMO1, RP1-130H16.18, MAGIX, PCDH11Y,
SLC14A1, HSD17B1P1, RP11-104G3.2, AC025335.1, MORN3, KLF12, AMD1P4, ANKRD20A2P, ZBTB45P1, SLC22A23, HNRNPA1L2, SYNE1, RP11-36C20.1, MSMP, HRG, C1orf56, PCDHGA11, DSG3, ITGB7, SASH1, GCOM1, MISFA, TTC36, AC011330.5, RP11-613M10.9,
NUTM2D, SPTBN4, H2BC20P, ULK4P2, RP11-673E1.3, L3MBTL3, BANK1, RP11-83M16.3, KRTCAP3, SMIM11, DAMA-236L13.20, FAM229A, ZNF525, C1DP1, RP11-561B11.2, ZNF501, CREBBP, TBC1D26, PP2D1, RP5-994D16.12, AC009336.19, PPL, KIN, PNMA6A, TCF7,
AC009060.2, RP11-157G21.2, NOS1AP, FAM193A, KLK10, MAL, RP4-682C21.2, RP1L1, PUS3, USP49, GLUD2, DORIP1, SLC9A3, SRSF12, SAP130, TSPAN1, ZSCAN9, PI16, PPP3CC, CSRNP3, SLC46A1, NT5C1B, AC129492.1, RGPD8, TMEM178B,
PRPS1P2, DIABLO, TMED7-TICAM2, LMO4, RP11-697N18.3, RP11-229P13.2, MYO5B, RP11-310N16.1, TCEA1P2, CLCN2, ABCA13, RP5-862P8.2, HBA2, CCDC150P1, TAFA2, OSBPL6, OVOS2P, CKM, TVP23A, CORO2B, LDB3, AC255361.1, GP1BA, COMP, RP11-15J10.1,
VENTX, HYAL1, ZNF665, ATP6V1G2-DDX39B, RP11-12J10.3, NPM1P6, ADSS1, LIN7A, RP11-38O23.4, CHD5, NEBL, RNF125, ZRSR2P1, PCDHGC4, LHX6, SEC14L4, FHDC1, FAM184A, CDON, GNL3LP1, BMS1P15, CTCFL, CLIC5, C18orf32, RP11-1016B18.1,
MAL2, KCNE3, ZNF483, SLK, NHEJ1, RGPD3, ARL14EPL, RP11-468E2.1, RP11-1348G14.1, RP11-277P12.6, ADCY1, GPR17, RP11-187C18.3, SLC36A1, SPDYE12, SULT2A1, TUBB1, AC068533.7, SLC16A9, IGF1, MYO7B, RP11-346M5.1, MYH15, CKMT1B, TBC1D3K,
CDKL3, CUBN, PLCL1, F8, HHLA2, DENND2C, SETD1B, GPR75, SLC9A4, HSF2BP, ZNF560, IGF2, PCDHB2, MIXL1, UPK3B, SEC14L1P1, SIX2, RP11-411B6.6, ELF1, BMS1P7, ZNF559-ZNF177, GFI1B, RP4-706A16.3, TEK, ENO1P4

Down-regulated or lower (250):
PRPSAP1, PSMG4, DRC2, IL2RB, EFCAB12, NR1I3, EMID1, CLDN15, AC026348.1, KCNK7, HMGB1P39, IDNK, PCDHGA8, AP000350.10, TGIF2-RAB5IF, MTCO2P22, PLEKHA8P1, IQCJ-SCHIP1, RP11-274B21.12, JPH2, BOLA1, SLC7A5P1, RP11-572P18.1, CCDC184, FTH1P23,
HPN, MX2, RAB43, MYT1L, RP11-326A19.5, C12orf60, CTC-454I21.3, AC006014.7, ZNF511-PRAP1, CTD-2192J16.22, RP11-188C12.2, RP11-48B14.1, RGS18, SDHAP3, HECW2, RP5-994D16.11, NOD2, RP11-366M4.11, ARIH2OS, RP4-576H24.4, BHMT, ZNF177, ACSBG1, EEF1A1P17, RP11-261C10.7,
RP11-1070B7.3, CYP2D7, KBTBD11-OT1, CTAGE8, RP11-468E2.4, ANKRD20A3P, AC009133.23, ARSK, GCAT, DDX25, RCN1P2, SAXO2, RP11-347C12.1, RBM34, TYRP1, AC145212.1, LGALS4, BORCS6, TFAP4, FRG1HP, AC002310.11, BMS1P16, SH3GL1P1, DPY19L2P4, RP3-486I3.4,
H4C15, KRT18P59, ZDHHC11, EEF1A1P5, ZSWIM7, RP11-178L8.4, RUNX1T1, CAMTA1, EEF1A1P14, RP11-449H3.3, RP11-324J13.1, TIMM17B, ALG1L13P, HOXD4, NUTM2A, TMCC2, PDCD6IPP1, BLOC1S5-TXNDC5, SLC25A10, NPIPB9, THOC3, RP11-1212A22.4, DPM3, CORO7-PAM16, RPSA2,
CAMK4, LMF1, RP11-958N24.2, RP11-729L2.2, PLXNA4, NDUFAF7, ZNF578, HSPA8P9, GCK, CABP4, VWA7, H2AC17, FAM167B, RPSAP19, IFT20, AC007325.4, HSPE1-MOB4, HAAO, KMO, RPSAP54, ANKRD23, FERMT3, PLA2G4C, CLDND2, CRIP1,
STX8, GTF2IRD2, NKD1, VWA5A, AC007318.5, CRACR2B, RP11-177C12.1, RPL13AP3, RAB41, SNX29P2, RASL11B, IQANK1, ZNF548, TAGLN3, RP11-307A17.2, C3orf70, FMC1, KBTBD3, SPIB, RP11-27I1.4, BORCS8, PFDN4, CTB-60B18.10, FAM174B, G0S2,
SMIM1, AC010970.2, GS1-114I9.3, RHEBP2, LILRB5, AC007365.4, CCDC148, USP43, PABPC3, EEF1A1P24, ANKRD20A19P, CTC-360G5.8, RPL13AP5, TPO, KCNK15, RND1, TNK1, CH17-8C20.5, SNRPEP2, CXCR5, SMIM11B, MAGEH1, AC011043.2, PTBP2, C8orf44-SGK3,
GOLGA8R, HOXD3, WFDC1, RP11-77K12.1, MBL1P, RP11-526D8.11, TCAF2P1, STKLD1, EIF4A1P10, ZNF232, TRPC3, ACTBP9, C6orf120, HIBCH, SENP3-EIF4A1, RP11-38C17.1, CDRT4, CSPG5, WRAP73, CH17-264B6.4, NR6A1, RASA4CP, RFPL3S, TBC1D3D, MAS1,
GARIN5A, L3MBTL4, AC007906.1, SNURF, MNAT1, CALHM6, TAGLN2P1, CTD-2192J16.24, KCNJ8, CCL22, RP11-45M22.4, EEF1A1P7, PLLP, RPL7AP6, MEIOB, RPS2P32, EXOC3L4, PDE4DIPP4, FAM228A, RPL37P6, CCT8P1, PRKN, PEAK3, RAB11FIP4, AC011841.1,
ANKRD7, DUSP9, STK32C, RP11-561C5.4, HACD4, GCSHP5, TPMTP1, CAMK2B, RP11-544O24.2, IFI27L2, TICAM2, HERC2P5, ARMC10P1, UBE2Q2P16, NPHP3-ACAD11, CIDEB, SRCIN1, WDR54, USH2A, SORD2P, CTD-2583A14.10, FZD9, LMOD3, CYS1, HSD17B6
